3d CSP
Rattus norvegicus, Enrichr library TG GATES 2020

Set type: genes differentially expressed in rat or human cells and tissues after a compound
Resource: https://toxico.nibiohn.go.jp/english/

Genes (121):
Pilra, Nipal2, Inmt, Tsc22d1, Slc6a20b, Apol9a, Racgap1, Slc1a3, Aen, Aspa, Cyb561, Kif11, Ttk, Ppan, Sh3bp5, Gnl3, Ect2, Lpl, Pclaf, Pdp2, Pla2g12a, Cdc20, Cyp26a1, Wwox, Plk1,
Slc3a1, Ccna2, Cenpf, Bub1, Aurkb, Nceh1, Ago2, Jun, Hsph1, Cdca3, Axl, Zeb2, Scd, Trib1, Gpcpd1, Tcf19, Top2a, Mcm6, LOC100912602, Alas2, Dlgap5, Fam3c, Il6r, Cdr2, Wee1,
Ccnb2, Cyria, Kif20a, Prc1, Ca2, Rarb, Tk1, Mpzl2, Mx1, Nr1d1, Elovl6, Mx2, P2ry2, Rin2, Resf1, Hyls1, Kif20b, Maf1, Rnf125, Myo10, Ube2c, Pmp22, Rapgef5, Cdca8, Arrdc3,
Pde4b, Ccnd1, Lurap1l, Tom1l2, Isg15, Ncapd2, Nfil3, Hes1, Trim59, Mgll, Hmmr, Dapk1, Ccng1, Ccnb1, Slc16a6, Pbk, Pparg, Mafb, Ddhd1, Depdc1, Usp18, Knstrn, Tle1, Fhit, Homer1,
L3hypdh, Golt1a, Spc24, Per2, Acmsd, Slc25a25, Cdkn3, Arhgef26, Lpin1, Acer2, Klf3, Fasn, Mki67, Kcns3, Nusap1, Efna1, Tbx3, Cdca5l1, Cry1, Ctdspl, E2f2
